Organism: Homo sapiens
Source: Harmonizome dataset Carcinogenome Chemical Perturbation Carcinogenicity Signatures
Set type: small molecule perturbation
Association: gene-small molecule perturbation associations by differential expression of gene following small molecule perturbation
Measurement: gene expression by L1000 assay

Increased expression (7):
ACLY, MAST2, S100A4, IKZF1, CHEK1, CERK, IFT46

Decreased expression (7):
- HMG20B (high mobility group 20B)
- CCNB1 (cyclin B1)
- PCNA (proliferating cell nuclear antigen)
- CTNND1 (catenin delta 1)
- CD320 (CD320 molecule)
- NT5DC2 (5'-nucleotidase domain containing 2)
- MFSD12 (major facilitator superfamily domain containing 12)

Set: CRCGN015_MCF10A.WT.HP_24H:J17
n-(1-naphthyl)ethylenediamine.2hcl 33.66 um perturbation at 24 h in MCF10A.WT.HP (Carcinogenome)
